Organism: Homo sapiens
Source: Enrichr library LINCS L1000 Chem Pert
Set type: genes differentially expressed after treatment with a drug or compound
Resource: https://clue.io/

Up-regulated or higher (70):
- ADCY2 (adenylate cyclase 2)
- ADH5 (alcohol dehydrogenase 5 (class III), chi polypeptide)
- ADRA1A (adrenoceptor alpha 1A)
- AKAP8L (A-kinase anchoring protein 8 like)
- AP1M2 (adaptor related protein complex 1 subunit mu 2)
- AP2S1 (adaptor related protein complex 2 subunit sigma 1)
- ARHGAP35 (Rho GTPase activating protein 35)
- ASB4 (ankyrin repeat and SOCS box containing 4)
- ASRGL1 (asparaginase and isoaspartyl peptidase 1)
- ATG9A (autophagy related 9A)
- ATP2B3 (ATPase plasma membrane Ca2+ transporting 3)
- AVEN (apoptosis and caspase activation inhibitor)
- B9D2 (B9 domain containing 2)
- BEX4 (brain expressed X-linked 4)
- BID (BH3 interacting domain death agonist)
- C11ORF48
- C2CD5 (C2 calcium dependent domain containing 5)
- CAPN10 (calpain 10)
- CCHCR1 (coiled-coil alpha-helical rod protein 1)
- CCL25 (C-C motif chemokine ligand 25)
- CD4 (CD4 molecule)
- CDHR1 (cadherin related family member 1)
- COPZ2 (coat protein complex I subunit zeta 2)
- CREB3L1 (cAMP responsive element binding protein 3 like 1)
- CUL9 (cullin 9)
- CYP2W1 (cytochrome P450 family 2 subfamily W member 1)
- DBH (dopamine beta-hydroxylase)
- DCAF10 (DDB1 and CUL4 associated factor 10)
- DECR1 (2,4-dienoyl-CoA reductase 1)
- DICER1 (dicer 1, ribonuclease III)
- DNAI2 (dynein axonemal intermediate chain 2)
- DOCK6 (dedicator of cytokinesis 6)
- EN1 (engrailed homeobox 1)
- EPOR (erythropoietin receptor)
- ERLIN1 (ER lipid raft associated 1)
- FBXL12 (F-box and leucine rich repeat protein 12)
- GJB3 (gap junction protein beta 3)
- GLP2R (glucagon like peptide 2 receptor)
- GRID2 (glutamate ionotropic receptor delta type subunit 2)
- GULP1 (GULP PTB domain containing engulfment adaptor 1)
- HHLA1 (HHLA1 neighbor of OC90)
- HLF (HLF transcription factor, PAR bZIP family member)
- HLTF (helicase like transcription factor)
- HSD17B12 (hydroxysteroid 17-beta dehydrogenase 12)
- HSP90B1 (heat shock protein 90 beta family member 1)
- IER3IP1 (immediate early response 3 interacting protein 1)
- IL22RA1 (interleukin 22 receptor subunit alpha 1)
- ISYNA1 (inositol-3-phosphate synthase 1)
- KCNMA1 (potassium calcium-activated channel subfamily M alpha 1)
- KIF5C (kinesin family member 5C)
- MAP1A (microtubule associated protein 1A)
- MNAT1 (MNAT1 component of CDK activating kinase)
- MTNR1B (melatonin receptor 1B)
- MVB12B (multivesicular body subunit 12B)
- MYO10 (myosin X)
- NFATC4 (nuclear factor of activated T cells 4)
- NPRL3 (NPR3 like, GATOR1 complex subunit)
- PKP3 (plakophilin 3)
- PPFIBP2 (PPFIB scaffold protein 2)
- PPIA (peptidylprolyl isomerase A)
- PRB1 (proline rich protein BstNI subfamily 1)
- PTGES (prostaglandin E synthase)
- PTK2B (protein tyrosine kinase 2 beta)
- REX1BD (required for excision 1-B domain containing)
- SLC25A4 (solute carrier family 25 member 4)
- SLC27A3 (solute carrier family 27 member 3)
- TFDP1 (transcription factor Dp-1)
- TRIM13 (tripartite motif containing 13)
- UBQLN2 (ubiquilin 2)
- UTP14A (UTP14A small subunit processome component)

Down-regulated or lower (52):
- API5 (apoptosis inhibitor 5)
- ITCH (itchy E3 ubiquitin protein ligase)
- YRDC (yrdC N6-threonylcarbamoyltransferase domain containing)
- APLNR (apelin receptor)
- FZD7 (frizzled class receptor 7)
- CLEC1B (C-type lectin domain family 1 member B)
- ASAP3 (ArfGAP with SH3 domain, ankyrin repeat and PH domain 3)
- C2CD2 (C2 calcium dependent domain containing 2)
- ATP9A (ATPase phospholipid transporting 9A)
- RFX5 (regulatory factor X5)
- ARMH3 (armadillo like helical domain containing 3)
- GABRA6 (gamma-aminobutyric acid type A receptor subunit alpha6)
- SCP2 (sterol carrier protein 2)
- IL13RA1 (interleukin 13 receptor subunit alpha 1)
- ALDOA (aldolase, fructose-bisphosphate A)
- ABCF1 (ATP binding cassette subfamily F member 1)
- LDAH (lipid droplet associated hydrolase)
- DTNB (dystrobrevin beta)
- PTMA (prothymosin alpha)
- ATP8B2 (ATPase phospholipid transporting 8B2)
- CR2 (complement C3d receptor 2)
- SHC1 (SHC adaptor protein 1)
- PCBD1 (pterin-4 alpha-carbinolamine dehydratase 1)
- ALDH9A1 (aldehyde dehydrogenase 9 family member A1)
- HAB1
- TAF6 (TATA-box binding protein associated factor 6)
- FXYD5 (FXYD domain containing ion transport regulator 5)
- EGFR (epidermal growth factor receptor)
- STAT5B (signal transducer and activator of transcription 5B)
- GP2 (glycoprotein 2)
- RUVBL1 (RuvB like AAA ATPase 1)
- LRP10 (LDL receptor related protein 10)
- MTCL1 (microtubule crosslinking factor 1)
- CHIC2 (cysteine rich hydrophobic domain 2)
- LINC01565 (long independently transcribed non-coding RNA 1565)
- GABBR1 (gamma-aminobutyric acid type B receptor subunit 1)
- COPS8 (COP9 signalosome subunit 8)
- ADGRE5 (adhesion G protein-coupled receptor E5)
- GABRR2 (gamma-aminobutyric acid type A receptor subunit rho2)
- NR4A2 (nuclear receptor subfamily 4 group A member 2)
- CCDC81 (coiled-coil domain containing 81)
- ACHE (acetylcholinesterase (Yt blood group))
- NALF2 (NALCN channel auxiliary factor 2)
- BEND5 (BEN domain containing 5)
- AGL (amylo-alpha-1,6-glucosidase and 4-alpha-glucanotransferase)
- STX4 (syntaxin 4)
- PRDM2 (PR/SET domain 2)
- CBX8 (chromobox 8)
- TNFRSF21 (TNF receptor superfamily member 21)
- PPP1R14B (protein phosphatase 1 regulatory inhibitor subunit 14B)
- ATF4 (activating transcription factor 4)
- IKBKE (inhibitor of nuclear factor kappa B kinase subunit epsilon)

Gene set: CPC006 HCT116 6H-curcubitacin i-10.0
